# NEK10

Organism: Homo sapiens
Source: Harmonizome dataset LINCS L1000 CMAP CRISPR Knockout Consensus Signatures
Set type: gene perturbation
Association: gene-gene associations by differential expression of gene A following perturbation of gene B
Measurement: gene expression by L1000 assay

NIMA-related kinase 10.  (NCBI Entrez Gene Database, 152110)

Increased expression (250):
SSBP2, CDCA4, WDR7, S100A9, AHNAK2, PEG3, F2RL1, DEFB1, PLBD1, SLC4A4, PEG10, CA2, SST, BMP4, ATF3, TM4SF1, PITX3, ATP5MJ, CLDN10, FOXD1, GULP1, HOXB2, SYNGR3, ITM2A, HSD17B2,
IGF2BP3, C1orf54, NREP, IGLL1, DPYD, SPINK2, TXNL1, CTSG, IQGAP2, RGS4, MT2A, NAV3, PDGFD, STAB1, RIPK2, S100A8, PROM1, FABP5, CPVL, ANPEP, ISG15, TAGLN2, PLOD2, MT1H, DLK1,
SCG5, PUF60, KLK6, CYB5R1, LOXL2, KLF10, IFIT1, HOXB6, MLF1, OSBPL1A, TLE1, MT1HL1, NUDT9, VNN1, IFI27, CD36, ALDH7A1, FST, MAL, CLEC11A, SPATS2L, CD59, PCK1, SERPINB2, GADD45B,
CHAC1, RGL1, KLK8, ATP2B1, CD14, TMPRSS4, KCTD12, SGCE, CCL8, TM4SF4, TFPI, TIMM22, NMU, KRT10, AK4, F13A1, GSTM3, ERG, CXCL10, RNASE1, IMPA2, MAP1LC3B, PFKP, TYRP1, MT1G,
MT1F, NME5, NRIP3, KRT23, GUCY1B1, COPE, TREM1, SLC1A3, THSD7A, TFRC, WASHC4, UQCRH, VAPA, PDE1A, FCN1, SCGB2A1, KLK10, PLK2, UBE2E3, ZNF415, MRPS16, ZNF706, TUBB2A, CD99, HSD11B1,
BST2, H2AC25, IFT20, IER5, KLK7, FGL2, MBD2, TXNL4A, PRSS3, DMXL2, S100P, MYCN, CDA, CYP1A1, CCL13, NDUFS4, TPBG, FN1, KYNU, TMSB15A, SPINK1, TMEM140, TDO2, ATP6V1A, HAL,
DDIT3, FGB, AZIN1, ANK3, H1-2, ATP5MG, RTL8C, SERPINI1, DEPP1, TWIST1, G0S2, HHEX, HS2ST1, MGLL, MCUB, CHGA, POLR2G, PSMD4, PLIN3, CRABP2, MAFF, ARHGAP32, CALB1, FBN2, COL3A1,
CLU, NEAT1, SPRY1, CXCL8, VNN2, SAP30, HOXB7, AKR1B10, PIR, LIMK2, MUC16, PRRG1, S100A7, QKI, CHN2, ATG12, RGS3, CDKN2C, PFN2, GNG5, GMFG, RAMP1, TPM4, DNMT3B, EGLN3,
GARS1, KCNJ2, GPR37, POLI, SPATA7, BEX4, SMC1A, SELENOF, BSG, MRPL49, COMT, PBLD, KLK11, ZFP36L1, MCTP1, SLC7A7, GLRX5, MGAM, GBA1LP, CYBRD1, MAGEA3, MVP, SELENOP, CTSA, SNRK,
CYB5A, H2AC6, ZCCHC2, NFE2, MME, SLPI, NDUFV2, HEBP2, INHBB, PLSCR1, GLIPR1, NAP1L2, BAD, F2R, SIX2, PRKAR2B, SNHG32, SAT1, MAFB, S100A14, HOMER1, KLF6, LAMTOR3, FJX1, MT1X

Decreased expression (249):
MSMB, CEMIP, SPRED2, CEACAM5, ZDHHC6, TP63, SORD, CHRDL1, MET, PRRX1, TXLNA, SVIL, DHCR24, SCGB1A1, PTCH1, WIF1, ACSL5, CACNA2D2, NEDD9, CADM1, SFTPD, EEF1A2, CDH3, SDC1, GPD1L,
NDNF, ATP10B, SEMA3C, ID1, CEACAM6, TFF1, NAV2, NKG7, NFATC3, IGFBP6, TIMP3, ID4, SFTPA2, SPOCK2, LUM, AOC3, KRT15, SYNM, EIF1AY, HLA-DQA1, RHOB, PGGHG, TNS1, TPSAB1, TBX3,
ABCC4, KRT13, CYP2B6, USP7, SCD, CDH1, KLK2, ABHD2, ZC3HAV1, EMP2, DMBT1, LGR5, AZGP1, KANK1, MYH11, ZBTB18, MMP12, MMP7, JCHAIN, CCR2, FERMT1, SIRT3, CEACAM1, PUS7, P3H2,
RUBCNL, FHL1, ADCY1, CD9, SLCO4A1, AEBP1, ODC1, ZBTB20, SLC26A2, AQP3, MOXD1, MMP3, AIM2, FASN, HIP1, SERPINA3, AXL, NTRK2, CASP10, MAP3K5, USP47, DKK3, GRK5, HS3ST1, SLC22A3,
ELN, KRCC1, IPO7, AQP1, LRP4, KDM5D, EPHB2, MAMLD1, BCL7B, NDC80, SNX7, WFDC1, RRM1, PRDX2, TNC, KLK3, NOX1, SPOCK1, LPXN, LBH, OLFM1, PLCB4, PTGIS, SRC, SPARCL1,
MED13, MCCC2, SLC39A6, FMO2, NFIB, CES1, SORBS1, DDAH1, GPNMB, KRT5, SLC35E2B, COL4A3, TARDBP, SLC2A5, SFTPB, DPYSL3, EPS8L2, ALDH1A3, MYLK, IRF8, XPO7, BMP7, PAK1, LTB, EHD3,
LPCAT1, RAB29, NCAPD3, CRTC3, PRUNE2, DES, LRP8, CSDE1, TBC1D9, HSPB8, RBM38, IGFBP5, TMEM41B, HNRNPA3, CD8A, ANKS1B, ADIRF, RNF43, ARNT2, CDC42EP4, SLC16A1, TSPAN13, NBL1, GLO1, TMEM158,
EIF5A, CAV1, FXYD3, CTR9, PAGE4, FRZB, PDIA4, TTC19, NUCKS1, FIS1, MYBL1, KRT14, C1R, MERTK, CFI, CREB3L2, CARMIL1, RABEP2, PDE4B, ZBED5, ACADVL, WEE1, SIGMAR1, WFDC2, GPX2,
HPGD, TMT1A, GZMB, RAP2A, AKAP1, ITGA6, PSIP1, SORBS2, NKX2-1, DLD, C3, MFAP4, IL27RA, ACKR1, PGC, HYOU1, ZHX2, BLM, RANBP2, RAMP3, CPA3, SEMA5A, SH3BGRL3, PCMTD2, ZCCHC24,
AGR2, TMEM243, BTK, PLXNB1, MXRA7, ACAD8, AK1, ARHGEF10, DUOX2, OTULINL, TNNI2, GNAL, SFTPC, KLRK1, SULF1, BAZ1B, RBM34, GPR18, SUPT16H, DUOX1, CSE1L, LMOD1, RXRA, CXCL13

Link: https://ncbi.nlm.nih.gov/gene/152110
